# PDGFRA knockdown 96h HA1E

Organism: Homo sapiens
Source: Enrichr library L1000 Kinase and GPCR Perturbations
Set type: genes differentially expressed after knockdown, knockout, mutation or overexpression of the named gene
Resource: https://clue.io/

Up-regulated or higher (300):
A4GNT ABCB9 ABHD8 ABO ACVR2A ADAM18 ADCK2 ADGRE1 ADO ADTRP AGGF1 ALDOAP2 AMELY ANKS1B AP4M1 APOE ARHGDIG ASCL3 ATP2A2 ATP8B3 ATXN2L ATXN3 ATXN7L1 B4GALT7 B9D2
BAIAP2L2 BORCS8 BPY2 BRAF BRCA1 BRS3 BTAF1 BTBD7 BTG4 BTN2A3P BTNL2 C10orf95 C5AR2 CACNA1F CASS4 CAV3 CCDC7 CCDC87 CCNK CCZ1 CD68 CDK5R1 CDKL5 CDYL CEND1
CEP192 CHRNA2 CHRNB4 CLCN6 CLDN14 CLDN17 CLP1 CMA1 CMKLR1 CNOT4 COL4A3 COPG2IT1 CPNE6 CTAGE1 CUEDC2 CUL2 CXCL2 CXXC1 CYLC1 CYP2B6 CYTH4 DCTN6 DDX11 DGCR11 DHX32
DKFZP434C153 DLGAP2 DMC1 DNAAF1 DNAH6 DNAJA4 DOC2A DOCK1 DOCK5 DOCK9 DSCR4 DUSP21 DUX4L8 EDA EFCC1 ELOA2 ENTPD7 ENTREP2 EP400 EPB41L1 EXD3 EXTL1 FAAP24 FABP3 FAM215A
FANCC FIP1L1 FKBP4 FOXN2 FOXN3-AS2 FXYD7 GABRB2 GDAP2 GJB4 GLP1R GLP2R GNAO1 GP6 GPR12 GPR135 GUCY1B2 H2AC4 H2AC6 H2AX H2BC3 HBEGF HLA-DRB4 HNF1A HNF4A HOXD13
IFNA14 IFT122 IGHV5-78 IL11 IL1RAPL2 IL1RN INCENP INO80B INTS1 IQCE IZUMO4 KCNAB2 KDM4D KIF22 KIF5C KIR2DL1 KLHL18 KLK15 KRI1 KRTAP1-1 LAT2 LDHAL6B LILRA2 LOC100130331 LOC100507284
MADD MAPK8IP3 MBP MC5R MCF2 MCM3AP MED14 MLNR MMP25 MTA2 MTMR12 MTMR8 MVK MYO5A NASP NECTIN1 NEUROD4 NEUROG3 NPHS2 NPR3 NPY6RP NR2C2 NR2F6 NR3C1 NR4A1
NRG1 NRIP2 NSD1 NUDT7 NUP88 ODF1 OLIG2 OPN1SW P2RX2 PACS1 PAK5 PC PCDHA3 PCDHGB6 PCIF1 PCYT1A PDE3A PDE4DIP PDHA2 PDPR PGP PHAF1 PINK1 PKD2L2 PLEKHG3
POFUT1 POLR2C PPP1R2C PPP2R2D PRDM4 PRDM5 PRKAA2 PRKACG PRKCE PRO2012 PRPS1L1 PTGDR PTPN21 RAD51 RASAL2 RAVER2 RBMS2 RBMXL2 RECQL5 REST RFX2 RFXANK RGS13 RNF122 RNF17
RPL7 RPS6KA6 RSL24D1 RUFY3 RUSC2 S100G SAMD4B SDHD SETD2 SHANK2 SIGLEC5 SLC11A1 SLC12A3 SLC25A16 SLC25A30 SLC26A1 SLC2A4 SLC6A12 SLC9A8 SMAD6 SMG7-AS1 SOAT2 SOCS7 SOX18 SPATA2
SPI1 SPINT1 SRC SSH3 SYK SYT13 TAAR5 TBC1D29P TCP11L1 THRA THTPA TIAL1 TK2 TLN2 TLX2 TMEM160 TOP3A TP63 TPI1 TRIM29 TRIM62 TTC12 TTTY14 TTTY2 TUBGCP2
UBE2D3 UBQLN3 UBXN1 UPK2 USP29 UTY VAC14 VPS13B VPS53 WAS WDR45 WDR55 WIZ WSCD2 ZC2HC1C ZHX3 ZNF219 ZNF324B ZNF460 ZNF480 ZNF493 ZNF710 ZNF835 ZSCAN2 ZXDB

Down-regulated or lower (300):
NEUROG1, TRPM8, KRT83, MAP3K13, MFAP5, SMIM8, TCHH, NOL10, NOX5, PSG11, STK26, TTC21B, METTL25B, IGLV6-57, PCNX2, GUCY2D, ATF7IP, EYA3, ZNF671, LTN1, NHLRC2, MXD4, SPTBN4, ILF3, GNAZ,
NSL1, MUL1, C6orf47, ZNF3, DEPDC5, NPY2R, MPP1, OBP2A, KRTAP5-8, RNASEL, FAM131A, EMC1, SCNN1D, TUB, LOC730227, SCGB1D2, GMEB1, CENPO, LINC01565, SMAD9, ALX3, ARID3A, OTOF, KMT2D, ARMC9,
NAGPA, FLJ11710, CDK13, C22orf31, MAP3K6, SLC4A5, MOS, LOC100506571, DOK2, COLQ, CADM4, ARSD, MRPL49, KCNC2, GPR173, CYP19A1, LYN, RPS18, CXCR5, YARS2, FBXO22, XYLB, DARS2, CD40LG, ZBTB6,
TNKS, RPL36A, DCAF17, CDKN2D, TMEM238L, TPX2, ACSM1, FBXW4P1, KRTAP5-9, RRH, IFNA6, KCNJ4, MTNAP1, ENDOG, WRNIP1, SEMA7A, CLPS, FAM110D, KIF24, GOLGA8G, SLC22A14, MAPK14, JAK3, AGFG2, METTL4,
IL21, NUP133, BRD1, INE1, ABCC8, SCIN, RPS29, PCDHGA9, RPL41, PGM5, PCDHGB5, RPS12, CACNA1I, SLC24A1, MIR600HG, COIL, ZBP1, HRH3, BCAP29, HNMT, ASMT, RHPN1-AS1, POLR2L, TXNDC9, DIO3,
DPYSL4, C10orf88, SLC25A17, CEACAM3, ASMTL-AS1, TMEM131, ADGRF1, CEP350, DOK3, RUNX2, CDC14B, SRSF11, BMP8B, ARL15, KLHL12, CTF1, PRDM13, FOXA2, SNAPC3, SLC66A3, ATF6, ARFIP1, CACNA1C, LBR, KLHL29,
NAA35, ZNF557, CD96, MAU2, SAA3P, GOSR2, BCL2, MGAT5, GSTCD, FOXL1, ATG16L1, JPH2, PNPLA2, AZGP1P1, TYMS, ATP9B, PHC3, RFPL2, AOC2, AFF3, PCDHGA1, OGFOD3, POLR3F, COX10, FGF6,
COL19A1, RAD51C, ENOX2, HACD3, ALDOC, SHBG, P2RY1, SCGB2A1, MT1X, EIF5B, ODR4, XKR8, ANPEP, PI15, RPL13A, SSR1, RBPJL, BRD7P3, LOC100507424, RAI1, SMIM7, PPP2R5B, C5orf22, OR1F2P, FBXL8,
KDM4C, ZNF609, MRPL35, CNTNAP2, ITFG1, BICDL1, LIPT1, TNPO2, HLCS, CRYBB3, PPP6R2, PAX3, GPR132, CDHR2, MYEF2, C9orf40, RBL1, GPR18, MPHOSPH10, DCAF7, LHB, USP7, MAPK11, GEMIN7, GPR25,
CHRM4, PMS2P3, DYRK1A, C2orf72, LZTS1, OR7E24, PCDHA10, SLC66A1, RHEB, RHBDD3, BAX, PIK3C2G, SLC9A7, GLRA1, PODXL2, LOC100131510, PSMD1, GUCA1B, EIF2B4, PLEKHA5, MMP26, MED7, GRTP1, KRT8P12, RNPEPL1,
MON2, LIM2, GNAT1, ZNF639, RAB3GAP2, SP140, FLJ20712, CCDC82, CACNA2D1, H2AC15, DDX51, INTS7, AQP6, PIKFYVE, MUC3A, FCN2, MARK2, CALU, RIPPLY3, KRT37, ARL4D, ZSCAN32, REX1BD, SLC45A2, RNF121,
TEX11, USP49, ZNF771, IL5RA, MFAP3, ECE1, HMGXB3, FUBP1, PIN1P1, IFT38, CHRNB2, LOC646934, LOC100294145, SNTB2, POU6F1, F10, MED16, FNDC8, ZAP70, LRRN2, SOCS3, STAT5A, VWA7, ELOVL2, CBX3
